Acetaminophen-100 mg/kg in Corn Oil-Rat-Liver-5d
Rattus norvegicus, Enrichr library DrugMatrix

Set type: genes differentially expressed in rat or human cells and tissues after a compound
Resource: https://ntp.niehs.nih.gov/drugmatrix/

Up-regulated or higher (311):
Lrig3, Fads1, Pnrc2, Macrod1, Psmb7, LOC100912041, Serpina3n, Psmb10, Dnajc15, Lamp1, Eef1b2, Nudt16l1, Stmp1, Mcee, Tsc22d1, G6pc1, Gstm1, Gsta3, Thnsl2, Atp5mc3, Plbd1, Crem, Hrg, Hspa8, Akr1d1, Nupr1,
Pitpnb, Slc17a5, Bnip1, Ehhadh, Nr3c1, Slc27a2, Etfb, Ammecr1l, Manbal, Bzw1, Pdia4, Acat1, Hcfc1r1, Sf3b2, Cp, Fabp7, Selenop, Lyve1, Rps19, Depp1, Pi4kb, Prodh2, Mgat2, Pkdcc, Spcs3,
Nrbp2, Itih4, Cops4, Lrp1, Rexo2, Fam98a, Pbld1, Clk4, P4hb, Ndufs2, Uox, Naxd, Park7, Mrpl28, Dpys, Fmo3, Abhd14b, Alb, Uso1, Dram2, Cops6, Haao, Cldn3, Daam1, Tmed10,
Uqcrh, Polr2i, Npm1, Peli1, Sult1b1, Acsl4, Acad8, Pklr, Npc2, Smagp, Hadh, Usp5, Higd2a, Cyp2c22, Ugdh, Ilk, C5h1orf210, RGD1561181, Uxt, Cyb5a, Dnase1l3, Khk, Mrfap1, Apoc1, Ddc,
Atp5f1c, St3gal6, Apeh, Ndufb7, Bsg, Stac3, Apoa2, Gemin6, Amfr, Lipc, Clic2, Ugt2b15, Glmp, Tob2, Adprs, Cmbl, UGT1A6, Htra1, Col18a1, Polg2, Mrps24, Lamtor4, Pdia3, Rbm25l1, Gldc,
Ndufs7, Tm9sf2, Cmc1, Cfi, Fahd2a, Fkbp11, Tmlhe, Agxt2, Sds, Banf1, Puf60, Pccb, CES5, Pemt, Kgd4, Pgrmc1, Arf5, Cd302, Taldo1, Dhrs1, Lias, C3, Sparc, Gck, Pold4,
Srsf5, C18h18orf32, Kynu, Sar1b, Cdk9, Rpl6, Serpina3m, Ppp1r3c, Pyroxd2, Kansl2, Sorbs2, Iah1, C9, Txn1, Ciao2a, Ttc23, Naxe, Mrpl17, Stag1, Ces1c, C4bpa, Ubl4a, Isyna1, Osbpl9, Eif2s1,
Orm1, Erp29, Gc, Tmed7, Klkb1, Serping1, Numb, Parl, Ggh, Rpl18, Pfkfb1, Rarres2, Herpud1, Tram1, Mat1a, Mdfic, Anapc11, Cxcl9, Atp5pb, HIST1H4B, Cyp51, Ppcs, C5h1orf50, C1h11orf58, Abcc6,
Pkig, Rnd2, Zfp189, HSD3B, Mtarc1, Tsku, Sdhb, Hao2, Pnp, Vps29, Dio1, Hpn, Serpind1, Acox2, Ppa1, Plekhf1, Tmt1a, Sec22b, Acaa1b, Gsap, Tat, Psmb3, Tmem176a, Lrpap1, Nedd8,
Gadd45gip1, Uggt1, Cox14, Shmt2, Samm50, Serpina3c, Bmal1, Map2k5, Plau, Ndufb8, Rnpep, Myd88, Psme1, C13h1orf115, Gmppa, Retsat, Nedd4, Zfp354a, Srd5a1, Cpn1, Tcea3, Nit2, C8b, Cpt1a, Sumo3,
Mrnip, Psmd13, Mpc1, Slc37a4, Aox1, Nudt16, Btbd2, Apoa1, Serp1, Isca2, Apoa5, Dctpp1, Tnfrsf9, Sdf2l1, Cpq, Ndufb11, Ctsf, Lmbrd1, Tmem256, Msrb1, Slc2a2, LOC302085, Timm13, Mbl1, Ubqln4,
Fcf1, Abcb6, H1f0, Pck1, Pmvk, Baat, Cpb2, Abcb11, Fbxw5, Slc10a1, Use1, Rab17, Tprg1l, LOC679725, Reln, Hoga1, Rnf8, Mst1, Slc7a7, Alg5, Txndc15, Hspb3, Tst, Lsm10, Fetub,
Slc7a9, Sdc2, Cox19, Mfsd2a, Acaa2, Nr1h4, Cavin3, Cth, Cyp2a2, Per1

Down-regulated or lower (289):
Aadac Acadl Acadm Acads Acadvl Acox1 Acp2 Acsl1 Adh1c Adipor2 Adora3 Adtrp Ahcy Ak3 Akr1c14 Akr7a3 Alad Alas2 Aldh3a2 Anapc5 Ankrd13c Apcs Apoe Arf4 Asgr1
Asic3 Atp2b1 Atp5f1d Atp5mc1 Atp5mc2 Azgp1 Bckdhb Btf3 Btg2 C1qa C1qb C1qbp C1qc C2 C4bpb C5l1 Ca3 Calm2 Calm3 Capn15 Carhsp1 Cbs Ccl6 Cd74 Cdc50a
Cdh1 Cdh17 Cdo1 Cdv3l1 Cfl1 Chmp5 Churc1 Cib1 Cib2 Cisd1 Cisd3 Clns1a Clp1 Comt Copb2 Copz1 Cox5a Cpne3 Creg1 Csrp1 Cxcl1 Cxcl12 Cxxc5 Cycs Cyp1a2
Cyp2c11 Cyp2c6 Cyp2e1 Cyp3a18 Cyp3a23-3a1 Cyp4f6 Ddx6 Dek Diaph1 Dnaja2 Dnajc9 Dpp4 Dusp2 Ece1 Eef2 Ehd1 Ei24 Eif5 Elp2 Enpp1 Ethe1 F5 Faap24 Fabp1 Fbp1
Fbxo9 Fcgrt Fmo5 Ftcd Fth1 G0s2 Gadd45a Galnt2 Gamt Gbe1 Gchfr Gckr Gda Gdi2 Ghdc Gjb1 Glod5 Glul Grhpr Gsr Gsta2 Gstt3 Hacl1 Hadhb Hectd1
Hmga2 Hmgn1 Hnrnpm Hp Hprt1 Hsd17b2 Hsd17b6 Hspa5 Hspe1 Ibsp Id2 Idi1 Ier2 Immt Inhbe Irf2bpl Jade1 Kank1 Katnbl1 Kcna2 Kdelr1 Kdelr2 Lage3 Lamtor2 Lcat
Ldha Ldhal1 Lman1 LOC120102456 Lrp6 Lrpprc Lypla1 Lypla2 Maob Mdh2 Mgat3 Mgst1 Micos10 Mif Mpst Mrpl43 Mrps27 Mrps30 Mrps35 Mrps5 Mrps7 Msmo1 Mtarc2 Mtus1 Myh9
Ncl-ps1 Ndufa5 Ndufb10 Net1 Nfe2l2 Ninj1 Nipsnap3a Nlgn2 Nme2 Nr1h3 Nrep Nsdhl Nt5e Nubp1 Odc1 Osgin1 Pabir1 Pacc1 Pah Pcbp1 Perp Pfdn5 Pgam1 Pgap6 Pgk1
Pigr Plbd2 Pld2 Plpp3 Pon1 Pon2 Popdc2 Prdx1 Prdx2 Prg2 Prph Psma5 Psmb4 Psmc1 Psmc2 Psmd2 Psme2 Pts Rab5if Rack1 Rad23b Rbis Rbp1 RGD1564906 RGD1565157
Rnase4 Rnf19a Rpl10 Rpl12 Rpl23 Rpl39 Rps10 Rps11 Rps15 Rps17 Rps20 Rps3a Rps6 Rps8 Rrp7a S100a16 S100a9 Sdhd Serf2 Serpina10 Sert1 Shfl Slc16a1 Slc25a3 Slc25a30
Smad5 Snw1 Sod1 Son Spp2 Stat3 Stmn1 Stt3b Sult1a1 SULT1C1 Sult1e1 Sult2a1 Sypl1 Tacr1 Tagln2 Tardbp Tars1 Tbca Tfrc Tgoln2 Timm10 Timm8a1 Tmem97 Tmub1 Tpt1
Trap1 Tsen34 Ttc13 Tubb4b Ubl3 Upb1 Uqcrc2 Urod Vegfa Vps51 Wbp1l Xpo7 Zfand6 Zfp36l1
